Fostamatinib (disodium hexahydrate)_CFPAC-1
Homo sapiens, Harmonizome dataset Tahoe Therapeutics Tahoe 100M Perturbation Atlas

Fostamatinib (disodium hexahydrate) perturbation in CFPAC-1 cell line (Tahoe Therapeutics)

Set type: drug perturbation
Association: gene-drug perturbation associations by differential expression of gene following drug perturbation
Measurement: gene expression by RNA-seq

Increased expression (100):
- FAM13A (family with sequence similarity 13 member A)
- B2M (beta-2-microglobulin)
- AKAP12 (A-kinase anchoring protein 12)
- P4HA1 (prolyl 4-hydroxylase subunit alpha 1)
- BNIP3 (BCL2 interacting protein 3)
- TGM2 (transglutaminase 2)
- CCNY (cyclin Y)
- UBA6 (ubiquitin like modifier activating enzyme 6)
- NDRG1 (N-myc downstream regulated 1)
- FOSL1 (FOS like 1, AP-1 transcription factor subunit)
- PLAUR (plasminogen activator, urokinase receptor)
- ESYT2 (extended synaptotagmin 2)
- FLNB (filamin B)
- SLC2A1 (solute carrier family 2 member 1)
- ZFP36L1 (ZFP36 like 1 zinc finger CCCH-type)
- MEF2A (myocyte enhancer factor 2A)
- GBE1 (1,4-alpha-glucan branching enzyme 1)
- NAMPT (nicotinamide phosphoribosyltransferase)
- HPCAL1 (hippocalcin like 1)
- ERRFI1 (ERBB receptor feedback inhibitor 1)
- SRP54 (signal recognition particle 54)
- FUT8 (fucosyltransferase 8)
- ITGA2 (integrin subunit alpha 2)
- PRKRIP1 (PRKR interacting protein 1)
- BACE2 (beta-secretase 2)
- ZMIZ1 (zinc finger MIZ-type containing 1)
- BIRC2 (baculoviral IAP repeat containing 2)
- RCOR1 (REST corepressor 1)
- RAB8B (RAB8B, member RAS oncogene family)
- ELF3 (E74 like ETS transcription factor 3)
- MCL1 (MCL1 apoptosis regulator, BCL2 family member)
- IRAK3 (interleukin 1 receptor associated kinase 3)
- MSN (moesin)
- KMT2E (lysine methyltransferase 2E (inactive))
- SACK1B (scaffolding CK1 anchoring protein B)
- P4HB (prolyl 4-hydroxylase subunit beta)
- MXI1 (MAX interactor 1, dimerization protein)
- AGRN (agrin)
- RNF149 (ring finger protein 149)
- CCNL1 (cyclin L1)
- ADAM28 (ADAM metallopeptidase domain 28)
- BNIP3L (BCL2 interacting protein 3 like)
- UBE2B (ubiquitin conjugating enzyme E2 B)
- PDGFB (platelet derived growth factor subunit B)
- TNIP1 (TNFAIP3 interacting protein 1)
- TPM3 (tropomyosin 3)
- ZNF395 (zinc finger protein 395)
- ARL5B (ARF like GTPase 5B)
- MACF1 (microtubule actin crosslinking factor 1)
- RNASET2 (ribonuclease T2)
- DDIT4 (DNA damage inducible transcript 4)
- PLEKHA2 (pleckstrin homology domain containing A2)
- VEGFA (vascular endothelial growth factor A)
- LUC7L3 (LUC7 like 3 pre-mRNA splicing factor)
- NCKAP1 (NCK associated protein 1)
- SEPTIN9 (septin 9)
- RNF24 (ring finger protein 24)
- KTN1 (kinectin 1)
- GPRC5A (G protein-coupled receptor class C group 5 member A)
- KANSL1 (KAT8 regulatory NSL complex subunit 1)
- CTTN (cortactin)
- PADI1 (peptidyl arginine deiminase 1)
- HELZ (helicase with zinc finger)
- HERC3 (HECT and RLD domain containing E3 ubiquitin protein ligase 3)
- HIVEP3 (HIVEP zinc finger 3)
- HDGF (heparin binding growth factor)
- DTNA (dystrobrevin alpha)
- APOL1 (apolipoprotein L1)
- HLA-A (major histocompatibility complex, class I, A)
- PRELID2 (PRELI domain containing 2)
- CCNG2 (cyclin G2)
- AXL (AXL receptor tyrosine kinase)
- ATXN1 (ataxin 1)
- TAF15 (TATA-box binding protein associated factor 15)
- ZMYND8 (zinc finger MYND-type containing 8)
- UGCG (UDP-glucose ceramide glucosyltransferase)
- SETD5 (SET domain containing 5)
- GYS1 (glycogen synthase 1)
- MAPK1IP1L (mitogen-activated protein kinase 1 interacting protein 1 like)
- SMAD3 (SMAD family member 3)
- MPZL2 (myelin protein zero like 2)
- PROSER2 (proline and serine rich 2)
- H1-4 (H1.4 linker histone, cluster member)
- RAI1 (retinoic acid induced 1)
- TXNIP (thioredoxin interacting protein)
- C3 (complement C3)
- VEZT (vezatin, adherens junctions transmembrane protein)
- CLIP4 (CAP-Gly domain containing linker protein family member 4)
- PFKFB4 (6-phosphofructo-2-kinase/fructose-2,6-biphosphatase 4)
- TMEM165 (transmembrane protein 165)
- FAM117B (family with sequence similarity 117 member B)
- MAML2 (mastermind like transcriptional coactivator 2)
- CDC42BPB (CDC42 binding protein kinase beta)
- ATG16L1 (autophagy related 16 like 1)
- INSIG2 (insulin induced gene 2)
- PLAT (plasminogen activator, tissue type)
- ST8SIA6 (ST8 alpha-N-acetyl-neuraminide alpha-2,8-sialyltransferase 6)
- BCL2L1 (BCL2 like 1)
- RBCK1 (RANBP2-type and C3HC4-type zinc finger containing 1)
- GOLPH3 (golgi phosphoprotein 3)

Decreased expression (100):
TMSB10, GAPDH, HSPA5, ERO1A, LOC112694756, UBC, RPL23, CD55, HSP90B1, KRT19, ITGB1, RPLP1, TMSB4X, HSP90AB1, AHNAK, HMGA1, PKM, TPT1, EIF1, LDHA, RPL35A, APP, ENO1, VIM, MT1X,
SPTBN1, ASPH, CXCL8, FNDC3B, SCD, MMP7, ALCAM, SPAG9, EZR, HNRNPA2B1, ARHGAP5, SEMA4B, CANX, RBM39, CALM2, ABL2, HSP90AA1, EFNA5, SP100, HLA-B, YWHAZ, YBX1, MYO1E, ATP1B1, PDIA3,
APLP2, RPS24, PABPC1, LMO7, LASP1, ZSWIM6, RNF213, S100A6, EXT1, ISG15, FTL, ADAM9, RPLP0, TPM1, TJP1, RAB7A, F3, RPL34, OSMR, ARF1, CD2AP, PARP14, MYOF, MORF4L2, ANXA2,
BLZF1, GNB1, EIF4A2, BICC1, PLAU, AFF4, CALM1, RPL31, LAMC2, SDC4, RPS27A, EGR1, RRBP1, HNRNPC, SLC38A1, JUN, TRIO, APOL2, MT2A, TM4SF1, HNRNPD, VDAC1, PHF3, RPL19, HNRNPU
